RAN
Homo sapiens, Harmonizome dataset CM4AI KOLF21J CRISPRi Gene Perturbation Atlas

RAN, member RAS oncogene family. RAN (ras-related nuclear protein) is a small GTP binding protein belonging to the RAS superfamily that is essential for the translocation of RNA and proteins through the nuclear pore complex. The RAN protein is also involved in control of DNA synthesis and cell cycle progression. Nuclear localization of RAN requires the presence of regulator of chromosome condensation 1 (RCC1). Mutations in RAN disrupt DNA synthesis. Because of its many functions, it is likely that RAN interacts with several other proteins. RAN regulates formation and organization of the microtubule network independently of its role in the nucleus-cytosol exchange of macromolecules. RAN could be a key signaling molecule regulating microtubule polymerization during mitosis. RCC1 generates a high local concentration of RAN-GTP around chromatin which, in turn, induces the local nucleation of microtubules. RAN is an androgen receptor (AR) coactivator that binds differentially with different lengths of polyglutamine within the androgen receptor. Polyglutamine repeat expansion in the AR is linked to Kennedy's disease (X-linked spinal and bulbar muscular atrophy). RAN coactivation of the AR diminishes with polyglutamine expansion within the AR, and this weak coactivation may lead to partial androgen insensitivity during the development of Kennedy's disease. [provided by RefSeq, Jul 2008] (NCBI Entrez Gene Database, 5901)

Set type: gene perturbation
Association: gene-gene perturbation associations by differential expression of gene A following perturbation of gene B
Measurement: gene expression by RNA-seq

Increased expression (196):
EIF4E1B KLK5 KLRF1 ABCD1 NWD2 NWD1 DRD2 CAPN9 NXNL1 AKNAD1 KLB SPATA22 MEIKIN IKZF3 NGB CFAP74 ABCA12 LGALS4 SMARCC2 SPMIP8 TSGA10IP SMIM31 PRH2 ENPP3 CD48
ACTA1 SLC6A19 RNF17 MEP1A SLC22A10 TBX20 TRIM63 LIPC IRF8 IFIT2 TMEM95 WDR87 OR2J3 KCNJ1 GDNF SLC30A2 ALPK2 LYNX1 C11orf87 DLX4 WT1 NCF1 VWA5B2 SCGN GPR52
SCN2B SLC46A2 BSND PLIN1 TM4SF1 GALNT9 FAM90A20 PHF24 SEPTIN14 PROP1 ETAA1 FMOD SMLR1 ABCC12 TMPRSS6 CCDC9B MICOS13 CARMIL3 PRR20G SPEM3 CPNE8-AS1 REELD1 ZNF593OS C2orf92 CPLANE2
PLPP4 TMPRSS4 ADRB1 LSP1 MIA NHLRC1 CACNA1S CYP3A4 TMEM234 ANXA13 FCGR2A EXOC3L4 CLEC17A C7 BDKRB2 ARMCX5-GPRASP2 UGT2B4 OR7D2 SYT15 UGT2A1 MOV10L1 TAS1R1 LYSMD2 PRRX1 NPPA
BRDT GRIN1 AMIGO1 ADGRA1 DPRX RNASE11 WFDC1 PCDHGB5 TP53AIP1 ZNF365 LPAR5 ACSM1 ANKRD62 FOSB HSPB9 KRT17 PYHIN1 VAX2 WFDC9 TDRD10 TF NT5DC4 INSM1 DND1 LHX5
LHX2 MYADML2 KLHDC1 FGR KLK15 ALOXE3 SLC6A12 CPA2 CD244 IL36R MAB21L1 C22orf42 TMEM139 AGXT2 KCNA1 CARD6 ANXA8 VCX IL33 METTL18 ANG DPYSL3 RNASE9 CCDC83 LEP
DDX53 ATP1A4 CYP27B1 HES2 C2orf78 MMP10 MRC1 TAS2R42 LGI1 GRIN2C EPN3 CD80 LY6G5C CRYAA SLCO1C1 PADI1 PADI6 LGALS2 MYO1G KIAA2012 SMUG1 PIGH MYO19 ZSCAN25 CNR2
DES KCNK17 LDB3 SLC22A31 DAPK3 SLC7A3 DNA2 RBM46 HDGFL2 CXorf38 ZNF613 RAF1 PHF7 KAZN SLC35G2 H1-3 EFR3A FTO MT1G TSTD2 TRIP10

Decreased expression (90):
VIL1, VPS9D1, FSD2, CEP15, LTBP2, ATG4A, FLT4, TNFSF11, TRIM17, KCNMB1, NAGK, FBLN7, WDR54, TOR1A, MUC5B, CRIP2, SPX, TECTA, AKR7L, CFAP141, SKIC3, SLF1, ODAD1, ALDOB, GSG1L,
ASB4, PCDHGC3, CCDC92, OR2A12, PCDHB14, FAM3D, S100PBP, HRH4, C19orf73, BTN3A3, FGF9, BTBD17, IRGM, SH2D4B, PRIMA1, MYT1L, PIH1D2, RUFY4, TNN, RAB40B, CEACAM19, FAM114A1, ITGA10, DHRS4, F11,
SERPINB2, NRSN1, CAMSAP1, NTNG2, HSPB2, NRG4, MMP26, KANK3, AGO3, PF4, KLHL5, IGLON5, CLIP3, UBE2I, PPP1R1C, CLVS2, DBF4, SLC7A7, DPYS, MITF, SENP1, FAF2, INSIG2, RPL23A, ACTMAP,
LRRC26, PHLDA2, ZNF668, SLC2A4, SIGLEC10, TMEM223, ST3GAL6, EMC2, RAN, TPCN1, PCDHB13, TRMT44, TDP2, C9orf40, ATXN1
